Organism: Rattus norvegicus
Source: Enrichr library DrugMatrix
Set type: genes differentially expressed in rat or human cells and tissues after a compound
Resource: https://ntp.niehs.nih.gov/drugmatrix/

Up-regulated or higher (284):
Timm8a1 Pgam1 Furin Cxcl1 Fetub Ndufs7 As3mt Ethe1 Fkbp5 Eci3 G6pc1 Pnpla2 Slc38a4 Ivd Tmem150a Psma6 Pck1 Sec11a Pttg1ip Degs1 Serpina11 Tmed9 Glyatl2 Auh Gda
Agt Tacr1 Sts C2 Rab17 HSD3B Mfsd2a Nupr1 Aadat Tpm4 Gnb1 Acox2 Glod5 Cyp3a9 Serp1 Pold4 Irf7 Lgalsl Cisd3 Lcat Kgd4 Obp1f Esd Stat3 Enc1
Cltc Ldhal1 Immt Manf Cyp4a8 Pxmp2 Zeb1 C5l1 Itih4 Tp53i13 Lcn2 Dnajb9 Atp1b1 Tpt1 Junb Zfp189 Bag3 Ptpn11 Eif5 Ppcs Hspa5 Arhgef19 Fos Osbpl9 Shfl
Sumo3 Smim14 Ifrd1 Adhfe1 Serping1 Ctss Acsl4 Vtn Prodh1 Cpeb4 G3bp2 Nrbp2 Rnf10 Rab6a Cdh17 Ndufb5 Dpyd Hmga2 Usp18 Rraga Adamtsl4 Pecr Nptxr Slc37a4 Psme4
Zfp354a Acadvl LOC679725 Apoa1 Jun HIAT1 Havcr1 Ldha Slc38a2 Ppp2ca Hsd17b6 RT1-DMa Acaca Chpt1 Cp Gdi2 Tns1 Ndufa5 Depp1 Tbca Cyb5a Dgat2 Tgoln2 Stard7 Mdh1
Ubl3 Adora3 Pfkfb1 Emc3 Mtch2 Cmbl Hspe1 C4bpa Nr1i2 Itih3 C17h6orf62-ps1 Ndufs2 Hspa8 Cul3 Arf4 Cisd1 Cdc50a Ankrd13c Cyp2f4 Cycs Abcb11 Prkar2a Phb2 Hnrnpm Slc45a3
C3 Diaph1 Mcee Fbp1 Cdo1 Atp5f1a Tm4sf4 C13h1orf115 Sdhb Retreg1 Bckdhb Mrfap1 Ddx6 Herpud1 Ndufa3 Mapk6 Timm10 Cxxc5 C4bpb Mdh2 Stap2 Txn1 Mat1a Cdkn1a Ube2b
Gnmt Vmp1 Klf6 Ece1 Atf3 Serpina3n Stat2 Btg2 Fam193b Pawr Atp5f1c Enpp3 Rdh16 Zfp36l1 Cyb5b Atp5mc1 Zfp36 Gbe1 Insig2 Derl1 Cd302 Rab5if Popdc2 Atp5pb Sephs2
Tat Creld2 Ndufb11 Prelid1 Sds Fasn Cdh1 Aldh3a2 Prxl2b Smap2 Syvn1 Txnip C1qbp Myo1b Ftcd Tmem176a Nqo1 Pdia4 Fmo3 Gys2 Ppp1r3c Apcs Oas1k G0s2 Uqcrh
Selenow Tspan31 Stt3b LOC120101643 Ppa1 Sar1b A2m Gadd45a Apoc1 Bkgd Slain2 Decr1 Ccdc47 Kdelr2 Atp5mc3 Cpt2 Cideb Vdac3 Pgap6 Sulf2 Nipsnap1 Bltp1 Pah Sult1a1 Apoa5
Glul Trappc13 Ubqln1 Mal2 Rmnd5a Park7 Ube2g2 Rcl1 Ehd1 Ahcy Clp1 Orm1 Tmem256 Atp6v1a Ndufb7 Hrg Ube2l6 LOC685548 Fmo5 Uox Taldo1 Psmd2 Tmem38b Nudt4 Banf1
Cert1 Sptbn1 Pcca Hnrnpk Pex11a Pdia3 Hacl1 Snw1 Pcbp1

Down-regulated or lower (316):
Aadac Abca8a Abcc2 Abhd2 Abi1 Acaa1b Acaa2 Acadl Acadm Acads Acly Acox1 Acsl1 Acsl3 Adh1c Adi1 Agxt2 Akr1a1 Akr1c14 Akr1d1 Akr7a3 Alad Alas2 Amacr Anapc5
Ang Aox1 Apoa2 Asgr1 Asgr2 Asic3 Atp5mc2 Avpr1a Azgp1 Baat Btf3 C1qa C9 Ca3 Calm2 Cavin3 Ccdc80 Ccl6 Ccs Cd74 Cebpa Cela1 Ces1c Ces1e Cfi
Cldn3 Clec4f Clpx Col18a1 Comt Cope Copg1 Cops4 Cops9 Copz1 Cox7b Cpa1 Cpb2 Cpn1 Cpq Crot Csad Csrp1 Ctsc Ctsf Cxcl12 Cyp1a2 Cyp2a2 Cyp2c11 Cyp2c22
Cyp2c6 Cyp2e1 Cyp3a18 Cyp3a23-3a1 Cyp4f6 Cyp51 Cyp7a1 Dcxr Dhrs3 Dhtkd1 Dio1 Dnase1l3 Dpys Dram2 Dus1l Dynll2 Dynlt3 Ebp Echdc1 Echs1 Eef1b2 Eef2 Ehhadh Ei24 Enpp2
Ephx1 Fabp1 Fabp7 Fads1 Fads2 Fahd2a Fcgrt Fcna Fkbp1a Fmo1 Fth1 Gamt Gc Gck Gclc Gclm Ghdc Gjb1 Gk Gnpnat1 Grhpr Gsta2 Gstm1 Gsta3 Gstp1 Gstt3
Gucy1b2 Haao Hacd2 Hadh Hao2 Hibadh Hoga1 Hp Hpn Hsd17b2 Hsd3b7 Iah1 Ibsp Idi1 Isca2 Itm2c Jtb Katnbl1 Kdelr1 Khk Klkb1 Kmo Lage3 Lamtor1 Lhpp
Lias Lipc LOC100125365 LOC302085 Ltap1 Macroh2a1 Map2k5 Masp2 Mbl1 Mgat4b Mgmt Mgst1 Mif Mpc1 Mpst Mrpl9 Msmo1 Mtarc1 Mtarc2 Mvd Mvk Myh9 Naxd Naxe Ndufb10
Nedd8 Nfe2l2 Nipsnap3a Nit2 Nlgn2 Nme2 Nme3 Notch2 Npc2 Nrep Nsdhl Nt5e Osgin1 Otc P4hb Papss2 Pbld1 Pccb Pdia5 Pemt Pgrmc1 Pgrmc2 Pigr Pkdcc Pklr
Plaat3 Plbd2 Plekhb1 Plg Pmpca Pmvk Pon1 Ppdpf Prdx1 Prdx2 Prdx4 Prg2 Prlr Prodh2 Prph Psma4 Psma5 Psmb10 Psmb3 Psmb7 Psmc2 Psme1 Ptgr1 Rack1 Ran
Rarres2 Rbis Rbp1 Rdh11 Reln Retsat RGD1561181 RGD1564906 RGD1565157 Rida Rnase4 Rnaset2 Rnf128 Rpl10 Rpl10a Rpl12 Rpl23 Rpl29 Rpl32 Rpl39 Rps10 Rps15 Rps17 Rps19 Rps3a
Rps6 Rps8 Rpsa Rreb1 RT1-Da Samm50 Sc5d Sccpdh Sdc2 Selenop Serpina10 Serpina3c Serpina3m Serpind1 Sft2d2 Shmt2 Sigmar1 Slc10a1 Slc19a2 Slc22a18 Slc22a7 Slc27a2 Slc38a3 Slc66a2 Slc6a13
Slco1a1 Slco2b1 Smad5 Snrnp25 Sod1 Sparc Spp2 Srd5a1 Srsf11 St3gal6 Stac3 Stard10 Stmn1 Stmp1 SULT1C1 Sult1e1 Sult2a1 Tfrc Timm13 Tln2 Tmbim6 Tmem205 Tmem97 Tram1 Tsc22d1
Tst Tubb4b Ubl4a Ugp2 UGT1A6 Ugt2b15 Urod Vkorc1 Vps25 Vps29 Wbp2 Wfdc2 Xylb Yipf1 Znrf1

Set: Fluocinolone Acetonide-2.5 mg/kg in Corn Oil-Rat-Liver-5d
